Organism: Homo sapiens
Source: Enrichr library HDSigDB Human 2021
Set type: gene signatures collected for Huntington's disease research
Resource: https://www.hdinhd.org/

Genes (164):
DEK, GSK3A, HNRNPA1L2, NECAP1, CORO1A, VAMP2, H1-0, PRSS1, EPN1, GNAO1, OLA1, CD47, CLASP2, HK2, PTBP2, SYT1, ANK2, NCKAP1, AMER2, BTBD17, NPDC1, HNRNPAB, GNA11, SRSF4, ERO1A,
GDI1, DACH1, NEFM, SLC3A2, SRCIN1, ZC2HC1A, CEP170, C2CD2L, ENO2, HNRNPA1, DLGAP4, NECTIN1, SS18L1, MAPT, LAMB1, PBX1, PSIP1, MTCL3, SLC2A1, IGSF3, PFN2, SLC7A5, RAC3, CPE, HNRNPA1L3,
KLC2, DBN1, SV2A, H1-10, HPCAL1, RAB3A, DAB2IP, PPFIA3, GBE1, GPM6B, AMPH, SUMO2, PRSS3, GLS, TSC22D2, NGEF, PLXNA1, DIRAS1, TUBB4A, ADD2, FAM169A, EIF3D, G3BP2, SMS, IQSEC1,
NOVA2, NACAD, PGK1, PRPH, SLC2A14, MAP6, AP3B2, PPM1E, DCX, SERPINE2, DNAJC6, KIF3B, GNB1, MYO5A, NFASC, SYNRG, DYNC1LI1, BASP1, CAMKV, PODXL2, HMGA1, CRMP1, CARHSP1, GAP43, DPYSL5,
GNG2, ATP1A3, PPP2R5D, SRSF3, KIF3A, CAMK4, AKAP12, GPRIN1, MARCKSL1, NLGN4X, LAMA1, PGAP1, SLC4A8, ARIH2, NOTCH1, STXBP1, PRR36, ZCCHC17, MTPN, CACNA2D2, PPA1, SNAP25, CASKIN1, SYP, NCAM1,
ISYNA1, STX1B, PRSS3P2, KIDINS220, CXADR, SYN3, ELAVL4, EPHB2, GNAQ, PPP3R1, PRRT2, FMNL2, VTA1, PLCB1, CYFIP2, NLGN4Y, KIF5C, PGM2L1, PACS1, PRPSAP2, ABI2, CKAP5, L1CAM, SNAP91, EPB41L1,
LUC7L2, NEO1, PLCB3, LIMK1, SLC2A3, STRN4, ALDOC, ATP1B1, TAB1, KHDRBS1, CBX1, NEDD4L, SF3A2, PRSS2

Gene list: Proteins Depleted In HD Patient iPSC-derived Neurons Vs Control iPSC-derived Neurons PMID30768179
Study: PMID:30768179
